# EIF3B

Organism: Homo sapiens
Source: CM4AI KOLF21J CRISPRi Gene Perturbation Atlas, Harmonizome

Up-regulated genes (377):
ABCC9, ABHD1, ABHD11, ACAN, ACCSL, ACTA1, ACY1, ADAM8, ADAMTS19, ADCK5, ADCY4, ADH1A, ADPRH, ADPRHL1, AGA, ALDH1A2, ALDH1L1, ALG10, ALX4, ANKRD23, ANKRD26, ANKRD44, ANO7, AQP7, ARHGEF38,
ARMC12, ASB14, ATG4A, BCL2L14, BEND5, BMP6, BMP7, BOLA2B, BOLL, BSX, C1orf210, C2orf72, C5orf58, C9orf43, CA2, CACNG8, CAMSAP3, CARS2, CATSPERD, CBARP, CBFA2T3, CC2D2B, CCDC154, CCDC196, CCDC73,
CCDC92, CCNG2, CDADC1, CEP19, CERS1, CFAP91, CFAP97D2, CHL1, CILP2, CLCF1, CLDN12, CLDN2, CLEC18B, CLEC2D, CLEC4A, CLIC2, CLPSL1, CLRN1, CMTM4, CMTM7, CNTN4, CORO1A, CPM, CPNE5, CRYL1,
CST6, CXCL13, CXCL6, CYGB, CYP2A13, CYP3A43, CYP4Z1, DACT2, DAPK3, DHX40, DLK1, DMP1, DMRTA2, DNAH1, DNAH7, DPH6, DRD4, DSCAM, EDN2, EFCAB9, EFNB1, EIF4A2, ELAPOR1, ENPP2, ENPP4,
EOLA1, ERP27, ETV2, EXOSC6, F13A1, FAM131A, FAM131B, FAM135A, FAM156A, FAM177A1, FAM25A, FBXL14, FETUB, FGF4, FGR, FIBIN, FKBP11, FKBP14, FMO2, FNDC7, FOLR1, FOXE3, FOXG1, FPGT, FPR3,
FSIP1, FTCD, FUT3, FYB2, G2E3, GABRQ, GAD1, GALC, GALNT5, GJA9, GLIPR1L1, GLIS1, GLO1, GLRB, GLUD2, GLYATL2, GLYCTK, GMFG, GNRHR, GOLGA4, GOLGA6D, GOLGA6L10, GOLGA6L7, GPAT2, GPR162,
GRP, GSG1, GUCA1B, GUCY2F, H2AC8, H4C4, HADHA, HARBI1, HDDC2, HEPHL1, HES2, HNRNPH3, HPCA, HRH4, HSPA1L, HSPB6, HTRA3, IBA57, IFITM10, IFT46, IGSF1, IGSF10, IL15RA, IL18, INO80B,
ITLN2, JDP2, JHY, JOSD2, KCNA2, KCNAB1, KCNH1, KCNJ9, KCNK9, KDM5A, KLHL10, KLHL2, KLHL33, LCN2, LIN7B, LOC122539214, LRMDA, LRRC4C, LRRC56, LSMEM1, LTBP1, LYPD5, MAGEL2, MAGOHB, MAMSTR,
MANEAL, MAPK12, MECOM, MED13L, MID2, MINAR1, MINDY4B, MMP9, MMS22L, MPZL2, MROH2B, MROH6, MROH8, MTMR7, MTNR1B, MUC15, NAA11, NAA60, NAALAD2, NALF2, NBPF9, NCOA3, NCR1, NEURL4, NLRC3,
NMUR1, NOL9, NOP53, NPIPB6, NR1H3, NRIP1, NRP1, NT5DC4, NTF4, NUTM2A, NWD2, OPRD1, OR4D1, OR56A4, OR8G5, PAH, PATL2, PCDH11X, PCDH12, PCDHGA11, PCDHGB5, PCDHGB6, PCGF5, PCSK4, PDE1C,
PGRMC1, PLA2G4D, PLCD3, PNMA8C, PNP, PON3, POU2AF3, POU3F4, PP2D1, PPP2R3B, PRDM16, PRKAR1A, PRLR, PRORP, PTPRC, QTRT2, RARA, RASGRP3, RAX, RBKS, RDH16, REEP1, RGS22, RNF19B, RNF32,
RPL39L, RUFY4, SAMD11, SAMSN1, SEMA3G, SERPINB4, SERPINI2, SEZ6L, SIX3, SIX6, SLC16A14, SLC17A7, SLC22A31, SLC22A4, SLC28A1, SLC35F1, SLC36A4, SLC4A9, SLC5A9, SLC9A2, SLITRK6, SMAD4, SMCHD1, SMIM5, SNX13,
SNX31, SOX5, SPAM1, SPDYE21, SPDYE6, SPEGNB, SPINK4, SPMIP3, SRXN1, STARD5, STRIP2, STX2, SVOP, SVOPL, SYNPO2L, SYTL3, TAS2R1, TAS2R31, TBX15, TCEA3, TENT2, TESK1, TFEC, TFPI, TIGD3,
TLE4, TMEM132C, TMEM132D, TMEM278, TMPRSS11E, TNFRSF19, TNFSF10, TNNC1, TPH1, TSHZ3, TSLP, TXLNB, UBE2QL1, UBTD2, UCP3, ULK3, UMOD, UNC13D, UNC5CL, VAV1, VWA3B, WFIKKN1, WNT16, WNT2, XPO5,
ZBED6, ZC3H12D, ZCCHC14, ZMAT3, ZMAT5, ZNF207, ZNF208, ZNF212, ZNF224, ZNF347, ZNF441, ZNF527, ZNF530, ZNF540, ZNF544, ZNF619, ZNF624, ZNF660-ZNF197, ZNF688, ZNF707, ZNF763, ZNF773, ZNF79, ZNF804A, ZNF816,
ZNF835, ZSCAN10
